Set: Rna-Seq U2Os Ifnα2 Pretreatment GSE159280 1
Species: Homo sapiens
Database: Enrichr library RNAseq Automatic GEO Signatures Human
Study: GSE159280
Set type: genes differentially expressed between conditions of a GEO RNA-seq study

Up-regulated or higher (250):
MSRA ARHGEF7 ARHGAP12 ANXA2 SEPTIN5 CYBRD1 CTD-2510F5.6 TICAM1 H4C15 NUDT11 MACIR PECR ERCC5 MZT1 ALDH18A1 RP11-20O24.4 SNRNP35 RPL22L1 CALN1 TP53TG3C SESTD1 NDUFB10 KMT2B WT1 HERC3
NOP10 DPM1 XAGE1B SCPEP1 RPL6P27 HSPE1P4 ARV1 RCN3 JRK ACO2 RP11-425L10.1 SPARC USP53 DOK3 XRCC3 RAB32 FGF23 WASH6P RHBDD2 RBM45 AIDA FAM47E-STBD1 TRIM72 RFC1 FARP1
NCBP2AS2 TTC4 RPL14 ZNF100 PTOV1 MZF1 ERBIN CDKN2C SRC WRNIP1 TMEM39A MTCP1 SEZ6L2 RPS9 NR2F2 SPRY2 SCYL1 LRRC69 RCCD1 ZNF589 SUFU FZD4 CTSA LIN9 FAM106A
CHM CHP1 PGF URGCP MTMR3 CT45A5 ZNF417 SPTB FUCA2 CD200 GDAP2 AC017081.3 ADAM23 JTB UROD WASHC2A SLC9A4 MTHFS RPL5P17 ARHGAP42 TCOF1 C21orf91 PAQR4 NVL JADE1
CEP43 PRR14L NAMPTP1 SLC39A4 AC017081.1 IGFBP7 SYBU POLR1B YES1 MYO18B ARAF DENND3 WDR5 VGLL4 CBX3 DNAJC25-GNG10 NAA60 MTFR2 GLRX5 SIAH1 RTL8A FO538757.1 RP11-452N17.1 POLR2K UQCC2
RBPMS KMT2A CLMB S100A10 CTD-2521M24.4 WTAPP1 CYCS ERICH1 MARCHF3 TLN2 C16orf95 GJB3 PPP4R3B SYT12 CSPG5 ATL3 CYRIB RPL8 SLC5A2 RP11-51O6.1 TUBGCP2 RPS27 PPP1R14B GRN SMAD5
CAPZB RPLP1 GALNT6 DCUN1D2 TXNL4A DOP1B HDAC5 RP11-315D16.2 PYGO2 PRR4 USP51 RNF130 ASXL1 TRMT61B TRIQK EIF3CL ARVCF CAPN5 MAGT1 ZFYVE27 GPR85 ACOT2 PLEKHA2 RPL21P134 CLGN
SPATA2 DGKH SDE2 PCGF6 ZNF341 SYNJ2BP-COX16 ANKRD36B TIMMDC1 NIPA1 PPP1R12C CENPS CHPF CCDC28B ARHGEF39 CDC5L MCPH1 ZNG1E PSMA5 LY96 PMM2 NCOA2 RP11-34P1.2 RPS3AP6 RUMY4 GOLGA6L9
RPS3 AGAP12P KLHDC4 MT-ATP6 ODC1 H2AC18 BOLA3 RP11-231C14.4 PFKFB2 EIF1AX TOP3BP1 PSMA3 WDR6 STRADA MUL1 PYGB AQR TYW2 BMI1 DIABLO ARL5B SLC35B4 AP003419.11 AC110615.1 FOXJ2
KHDRBS1 CNTD1 YWHAG GAGE12J ISG15 AFF1 MICAL2 CNOT10 EIF3K SPCS2P4 TLCD4 TRERF1 ZNF584 PTPN4 UBE2V2 COG1 MZT2A ERI3 ORC4 METTL25B ARL15 RPS6KA4 PARN RAPGEF4 NDUFA7

Down-regulated or lower (250):
MTOR, SLC52A2, ABHD10, TMEM140, PATE2, M6PR, GLIPR1, GFUS, PRELID3A, GTF2H2, SYT2, CUL1, FASTK, CA2, LGALS3BP, RP11-819M15.2, KCNA1, PFN1, MSN, HNRNPA1L3, MOSPD2, CUL7, NEK4, DNASE1, FYCO1,
XPO4, CENPP, MTERF2, FARP2, GTF2IRD2B, OGFOD3, RAET1L, SERPINB1, RP11-761N21.2, SLC5A3, RUMY1, MRS2, PTPRA, ELOVL4, DALRD3, CIRBP, TRIOBP, GIGYF2, WWC2, OAS1, MT-CO2, AHDC1, MCM2, IGHVII-30-43, C9orf40,
CTIF, ABRAXAS1, DPH5, AC109486.1, XAGE1A, SCAP, DBP, AFG3L2, APOBEC3G, RILPL1, RP11-159D12.5, TEN1-CDK3, UBXN4, RIN3, TAF11, TMEM201, RTN4IP1, B3GNT4, RP11-432M8.17, MVB12A, AGO3, MT-CO3, NPC1, PSTPIP2, VRK1,
GP6, C1orf174, MTATP6P1, SCOC, TDP2, CCNJL, RPSAP12, AKAP12, SLC30A5, MT-CO1, DUSP18, CDK11B, NACA3P, ERVK3-1, HOXB9, MTSS1, RPS3AP26, PBRM1, POLR2F, PALM2AKAP2, INTS11, CTPS1, BEX1, MT-ND1, STARD13,
PODXL2, CDC25A, CAVIN1, PAQR7, TEP1, PMS1, DIS3, PDF, GATA4, ZCCHC14, E2F3, LPAR5, KIF20A, AIFM1, FYTTD1, GGCT, SPNS1, ANKS3, GTF3C2, NPIPB5, MICOS13, TBCAP3, NDST1, MANBAL, GSR,
RNF19B, VPS39, ATG3, ANKHD1-EIF4EBP3, CTD-2287O16.1, SYNE2, STBD1, OLIG2, YEATS4, NDUFAF5, C3orf62, H2AC19, GPX7, MXI1, MACF1, MFAP5, ITGA3, RMI1, CACNA1D, ZBTB10, MT-ND3, AUTS2, PRKRIP1, PML, SMC1A,
AIRIM, RFX7, CENPE, INTS12, RP11-561B11.2, ETFA, TOP1, RP11-174O3.3, EOGT, RP11-886H22.1, EFCAB14, SIAE, FZR1, RNH1, AC136612.1, PPP6R2, POM121C, PKIA, CEP126, DPY19L1P1, SRPX2, NEK5, RAB20, H4C14, IBTK,
TMEM11, USP7, OLA1, JAKMIP2, CABYR, GBP3, PIGL, ZNRF1, MT-ND4, ZNF286A, PPP3CB, RP11-347C12.1, POLD4, IFT20, RUSF1, ZNF83, CAPN12, UBE2K, PRC1, SDAD1, MTRNR2L12, ARL17B, SLC16A7, THOC6, SPECC1L,
HNRNPA2B1, ACKR3, ZNF358, ATP11A, MCUR1, FAM53B, HLA-V, LYPD5, TMEM182, ZKSCAN2, ATF7, ZNF740, RTL10, PCYOX1, TINF2, UTP25, ARHGAP21, DARS2, PKD2, SYNE1, TMEM164, NECAB3, FUNDC2, CCDC74BP1, MRPL55,
SHF, MSH5-SAPCD1, SYS1, CH507-9B2.3, ALG8, SULT1A3, HKDC1, TP53BP1, RELT, SLC30A6, PRDX1, CDK8, RNF123, TMEM45B, SCP2, PYURF, UFSP2, PGM5P2, PCLAF, EDN2, FAAP24, VPS41, ACO1, CTBP2, COL4A2
